TRIP11
Homo sapiens, Harmonizome dataset CM4AI KOLF21J CRISPRi Gene Perturbation Atlas

thyroid hormone receptor interactor 11. This gene was identified based on the interaction of its protein product with thyroid hormone receptor beta. This protein is associated with the Golgi apparatus. The N-terminal region of the protein binds Golgi membranes and the C-terminal region binds the minus ends of microtubules; thus, the protein is thought to play a role in assembly and maintenance of the Golgi ribbon structure around the centrosome. Mutations in this gene cause achondrogenesis type IA.[provided by RefSeq, Mar 2010] (NCBI Entrez Gene Database, 9321)

Set type: gene perturbation
Association: gene-gene perturbation associations by differential expression of gene A following perturbation of gene B
Measurement: gene expression by RNA-seq

Increased expression (270):
IL27, APOL6, MS4A4A, PNPLA1, HEMGN, PTGER2, SHE, SLC39A12, MCHR1, FCGR2A, COX8C, SNX31, MAMLD1, NFATC1, ILDR2, HSPB2, TBX1, SP140, ZGLP1, COPZ2, GPR146, TUBA3D, ACOX2, KCNK3, LGALS9,
WNT2, ISM2, IL2RA, WNT4, ELFN2, CASS4, SLCO1C1, PDIA2, TMPRSS11D, NANOS2, PRICKLE4, PLIN1, HRH1, ZNF503, PDE6C, SLC6A3, SLC6A4, RIT2, SLC6A2, TPRX1, CNTNAP4, SLC4A9, SETSIP, LBX2, TAS2R19,
SYTL4, MRC1, OR4D9, HMX3, FAM181B, GAD1, NWD1, LRRIQ4, SHD, TOMM20L, PDZD9, SLC25A41, WT1, UCP1, CSTL1, C3orf22, LILRB3, ASB10, SLC39A2, RNASE9, SPMIP10, VEGFD, DDC, GBP6, SCEL,
FMO2, TREX2, WNT16, FCMR, TSPAN8, GCSAM, KASH5, CIROP, CPLANE2, TBC1D3I, LITAFD, CIMAP3, LOC122526780, H3C13, SMIM45, CTXND1, SMIM43, LHFPL7, H2BC3, HTR3B, NPIPB7, CD79A, DSG1, TEX101, ATP13A4,
RS1, FPR2, ZNF98, NTRK2, GJA3, TMEM212, MSX1, NPIPB9, C1orf162, LRRC71, GPR132, SAMD15, CCR8, SLC9A2, RNF113B, MIP, PDE1B, BHLHA9, NHLRC4, TMPRSS11F, METTL21C, KIF4B, CST7, BPI, CAMK2A,
FBP1, TDRD10, HOXD1, KCNF1, POU2AF1, MUC15, MUC16, PCDHAC2, OPRK1, HCAR1, RORC, GNG8, ERMN, DES, STAB1, PCDHGB4, GAL3ST2, SMAD1, DNAH10, VWA3B, VWA7, ISL1, OTP, MGP, LAMB3,
CXorf49C, TTC24, C22orf31, SLC17A9, MB, GOLGA8K, GALNTL5, ADCY6, KCNA5, EGR2, ZFP92, LRRC15, TMPRSS4, ANKRD55, PSG9, TCAP, CSDC2, GSC2, NYX, ITGAM, FGF16, TAS2R42, EPO, SHBG, MSANTD1,
ZPLD1, AKR1A1, OR10G4, ABCD2, PRAP1, KRTAP13-4, TAS2R46, MAEL, ZNF648, ALOX15B, PRR15L, C5orf46, FZD1, BAAT, HSDL1, RUFY4, HMX2, NOP58, QTRT2, C4orf46, EIF3E, CTHRC1, DGKK, ANKRD46, ATN1,
AMOT, CDV3, RAB26, PCDHGA6, TNXB, GALNT14, ZNF800, RIPPLY2, LRRC38, FIG4, PHTF1, OS9, LHFPL5, GXYLT2, KIN, SLC25A23, IL12A, CIMAP2, LANCL1, TOR3A, S1PR3, MCM7, ADCY2, ATP23, MRPS25,
TUBGCP3, NFATC3, SMG8, UBE2S, AP2A1, SNX2, SMS, GPAA1, POFUT1, NUCLEOLIN, NRP2, PCMT1, CEP85, BPNT1, PDZD7, ALG2, AMD1, ARHGAP21, NEFH, SLC8B1, PBX4, DYNC2I2, MED7, ARHGEF40, RETREG2,
TMSB15C, GPR87, EAF1, CTSH, GALNT10, SMIM38, EXTL1, ATAD3C, DCAF4L1, CHST12, FKBP2, BCAS1, ADAM11, PIK3C2G, MAP3K6, RBM4, GNG3, ENTREP1, TNFRSF10A, NEK6

Decreased expression (133):
- SBK2 (SH3 domain binding kinase family member 2)
- CELA2B (chymotrypsin like elastase 2B)
- CBFA2T3 (CBFA2/RUNX1 partner transcriptional co-repressor 3)
- HBQ1 (hemoglobin subunit theta 1)
- PAPPA2 (pappalysin 2)
- CLSTN3 (calsyntenin 3)
- ANKFN1 (ankyrin repeat and fibronectin type III domain containing 1)
- ICAM1 (intercellular adhesion molecule 1)
- LOXL4 (lysyl oxidase like 4)
- ASCL3 (achaete-scute family bHLH transcription factor 3)
- OXER1 (oxoeicosanoid receptor 1)
- TGM6 (transglutaminase 6)
- PGAM1 (phosphoglycerate mutase 1)
- CXCR2 (C-X-C motif chemokine receptor 2)
- CD300A (CD300a molecule)
- CLC (Charcot-Leyden crystal galectin)
- ONECUT3 (one cut homeobox 3)
- PPP1R17 (protein phosphatase 1 regulatory subunit 17)
- MFAP4 (microfibril associated protein 4)
- SLC49A3 (solute carrier family 49 member 3)
- ACP7 (acid phosphatase 7, tartrate resistant (putative))
- AKR7A3 (aldo-keto reductase family 7 member A3)
- TSSK6 (testis specific serine kinase 6)
- GSTT4 (glutathione S-transferase theta 4)
- RSKR (ribosomal protein S6 kinase related)
- GABRG1 (gamma-aminobutyric acid type A receptor subunit gamma1)
- KYNU (kynureninase)
- MMP28 (matrix metallopeptidase 28)
- SLC22A9 (solute carrier family 22 member 9)
- SIM2 (SIM bHLH transcription factor 2)
- PLCXD3 (phosphatidylinositol specific phospholipase C X domain containing 3)
- ZNF436 (zinc finger protein 436)
- EDNRB (endothelin receptor type B)
- SDHAF1 (succinate dehydrogenase complex assembly factor 1)
- ORAI2 (ORAI calcium release-activated calcium modulator 2)
- SLC22A2 (solute carrier family 22 member 2)
- FCGBP (Fc gamma binding protein)
- RHOU (ras homolog family member U)
- ZNF17 (zinc finger protein 17)
- GSTM3 (glutathione S-transferase mu 3)
- GLRA1 (glycine receptor alpha 1)
- ZNF233 (zinc finger protein 233)
- TMEM253 (transmembrane protein 253)
- ARRDC4 (arrestin domain containing 4)
- LIX1L (limb and CNS expressed 1 like)
- NGRN (neugrin, neurite outgrowth associated)
- TRIP11 (thyroid hormone receptor interactor 11)
- NABP1 (nucleic acid binding protein 1)
- POU5F2 (POU domain class 5, transcription factor 2)
- TCIRG1 (T cell immune regulator 1, ATPase H+ transporting V0 subunit a3)
- TAPBPL (TAP binding protein like)
- UPK2 (uroplakin 2)
- CCR10 (C-C motif chemokine receptor 10)
- VAMP5 (vesicle associated membrane protein 5)
- IQUB (IQ motif and ubiquitin domain containing)
- C5orf63 (chromosome 5 open reading frame 63)
- LRRC39 (leucine rich repeat containing 39)
- UBL4A (ubiquitin like 4A)
- ZNF600 (zinc finger protein 600)
- MYOCD (myocardin)
- SP3 (Sp3 transcription factor)
- RLF (RLF zinc finger)
- ZXDB (zinc finger X-linked duplicated B)
- C1orf74 (chromosome 1 open reading frame 74)
- TRIM54 (tripartite motif containing 54)
- IL27RA (interleukin 27 receptor subunit alpha)
- MRPL12 (mitochondrial ribosomal protein L12)
- C5orf15 (chromosome 5 open reading frame 15)
- GCFC2 (GC-rich sequence DNA-binding factor 2)
- ANKDD1A (ankyrin repeat and death domain containing 1A)
- PPA1 (inorganic pyrophosphatase 1)
- GPRASP2 (G protein-coupled receptor associated sorting protein 2)
- SCAND3 (SCAN domain containing 3)
- DIPK2A (divergent protein kinase domain 2A)
- EIF2B3 (eukaryotic translation initiation factor 2B subunit gamma)
- LEFTY2 (left-right determination factor 2)
- NBDY (negative regulator of P-body association)
- DZIP3 (DAZ interacting zinc finger protein 3)
- DYM (dymeclin)
- LHX4 (LIM homeobox 4)
- GPX2 (glutathione peroxidase 2)
- FNDC5 (fibronectin type III domain containing 5)
- TRIM34 (tripartite motif containing 34)
- SNX29 (sorting nexin 29)
- PSMG2 (proteasome assembly chaperone 2)
- NAPRT (nicotinate phosphoribosyltransferase)
- POU3F4 (POU class 3 homeobox 4)
- OTUB2 (OTU deubiquitinase, ubiquitin aldehyde binding 2)
- CFAP57 (cilia and flagella associated protein 57)
- KCNH2 (potassium voltage-gated channel subfamily H member 2)
- CCDC74B (coiled-coil domain containing 74B)
- ADCK5 (aarF domain containing kinase 5)
- APOBEC3G (apolipoprotein B mRNA editing enzyme catalytic subunit 3G)
- ZNF284 (zinc finger protein 284)
- GADL1 (GAD like acidic amino acid decarboxylase 1)
- CCDC85A (coiled-coil domain containing 85A)
- SPINK2 (serine peptidase inhibitor Kazal type 2)
- SIMC1 (SUMO interacting motifs containing 1)
- JAKMIP3 (Janus kinase and microtubule interacting protein 3)
- SLC16A4 (solute carrier family 16 member 4)
- CRTC3 (CREB regulated transcription coactivator 3)
- TULP4 (TUB like protein 4)
- FHAD1 (forkhead associated phosphopeptide binding domain 1)
- FIGNL2 (fidgetin like 2)
- PPTC7 (protein phosphatase targeting COQ7)
- CD200 (CD200 molecule)
- ATP5PB (ATP synthase peripheral stalk-membrane subunit b)
- PHF20 (PHD finger protein 20)
- MARVELD3 (MARVEL domain containing 3)
- INHBE (inhibin subunit beta E)
- CCDC181 (coiled-coil domain containing 181)
- CDCA7 (cell division cycle associated 7)
- ERCC6 (ERCC excision repair 6, chromatin remodeling factor)
- MTRES1 (mitochondrial transcription rescue factor 1)
- KIFC2 (kinesin family member C2)
- PCF11 (PCF11 cleavage and polyadenylation factor subunit)
- DYNLT5 (dynein light chain Tctex-type family member 5)
- CHST8 (carbohydrate sulfotransferase 8)
- RSAD1 (radical S-adenosyl methionine domain containing 1)
- ELP3 (elongator acetyltransferase complex subunit 3)
- SAXO4 (stabilizer of axonemal microtubules 4)
- WFDC2 (WAP four-disulfide core domain 2)
- ZNF66 (zinc finger protein 66)
- ASCC2 (activating signal cointegrator 1 complex subunit 2)
- SORCS1 (sortilin related VPS10 domain containing receptor 1)
- GRM8 (glutamate metabotropic receptor 8)
- CCDC90B (coiled-coil domain containing 90B)
- ZNF232 (zinc finger protein 232)
- UQCRQ (ubiquinol-cytochrome c reductase complex III subunit VII)
- RNF149 (ring finger protein 149)
- TMEM201 (transmembrane protein 201)
- ACTMAP (actin maturation protease)
- SDAD1 (SDA1 domain containing 1)
